Set: FCRL4
Species: Homo sapiens
Database: Harmonizome dataset LINCS L1000 CMAP CRISPR Knockout Consensus Signatures
Description: Fc receptor-like 4. This gene encodes a member of the immunoglobulin receptor superfamily and is one of several Fc receptor-like glycoproteins clustered on the long arm of chromosome 1. The encoded protein has four extracellular C2-type immunoglobulin domains, a transmembrane domain and a cytoplasmic domain that contains three immune-receptor tyrosine-based inhibitory motifs. This protein may play a role in the function of memory B-cells in the epithelia. Aberrations in the chromosomal region encoding this gene are associated with non-Hodgkin lymphoma and multiple myeloma. [provided by RefSeq, Apr 2009] (NCBI Entrez Gene Database, 83417)
Link: https://ncbi.nlm.nih.gov/gene/83417
Set type: gene perturbation
Association: gene-gene associations by differential expression of gene A following perturbation of gene B
Measurement: gene expression by L1000 assay

Increased expression (250):
S100P, AMIGO2, HTR2B, RAMP1, PLN, BAMBI, DIPK1A, THBS1, TRIB2, POSTN, CASP10, IFI27, RARRES2, TNFSF10, ECM1, COG7, CMAHP, DAPK1, TSPAN8, SLC39A8, GMDS, PCNA, ADH1B, CEACAM5, BAG2,
SLC27A2, NQO2, MFAP5, ASCL1, TXNDC9, ACTA2, TSPAN1, CEACAM1, TUBB2A, COL10A1, RGS5, MAST4, ENPP1, CEACAM6, GPX2, THBS2, ALDH3A1, BPHL, GCNT3, CCN2, TFPI, UPK1B, GPRC5A, ISG20, CST1,
IL18, TOX3, MUC5B, PALLD, SERPINF1, IFIT1, ACTG2, RGS10, IGF1, ASPN, ISG15, CCND2, BHMT, C7, DKK1, SNAI2, SCD, C1S, PIPOX, GREM1, CARHSP1, DDX42, TIGAR, MOXD1, AKR1C2,
PLLP, C1QTNF3, AKR1C1, CXCL12, SLC44A4, FST, CCNB1, MYH11, OAS1, PAPSS2, NEDD9, ITM2C, TAGLN, CCNA2, CRELD2, RBM3, MXRA5, FXYD3, ANXA10, FGFBP1, RAB32, RBPMS, SLAMF7, CIAPIN1, IFIT3,
OAS2, GALNT14, GTF2H5, LPAR6, TM4SF4, EMX2, UPP1, LBH, CNN1, TNFRSF17, AKAP12, MCOLN1, TIMP3, DNAJC12, SULT1C2, ESR1, NPIPB3, CYP24A1, MRPS16, CXCL5, TNFAIP2, PLAAT3, CALD1, MUC4, ZMAT3,
NSDHL, AHNAK2, MX1, CYP3A5, AXL, AQP3, MYRF, PLS1, TCN1, MMP10, MSMB, SNRNP25, HMGCS1, COL11A1, CD52, FDXR, PGAM1, TXN, EAF2, RFC2, IL17RB, PYCARD, ZNF593, SCEL, RPL36,
ASS1, DMAC2L, CEP15, ABCG2, THBS4, CES1, NPY1R, IFRD2, SLCO3A1, PDE4DIP, BHMT2, SKIC8, SLC17A3, ELL2, RHOBTB1, SF3B5, CDR2, SIVA1, C21orf91, NPAS2, JPT1, CADM1, ELF3, SUGCT, SLC47A1,
TMEM47, DMTF1, RSL1D1, EPYC, MSMO1, MST1R, BCL2A1, COL6A3, CREB3L1, COX7A1, PCSK1N, TMEM160, EVI2A, REG1A, GLYAT, AGR2, ICAM2, SPINK1, ASRGL1, KMO, ABHD4, HOPX, CYTIP, SLC22A3, TGFA,
RBM47, RGS1, VCAN, CD48, CYB561, MRPL19, PAH, PON3, IFI44L, CTSH, GCH1, HERC5, HPD, IFI44, GSTO1, RPS27L, AEN, SEC61B, CHN2, LY96, IFNG, COMP, LCK, ELOB, QPRT,
CARD10, PTGIS, TESC, TBC1D8, CAMK2N1, SLC6A14, CCL19, ADGRG2, AOC3, CCR2, NKX2-1, ADORA3, PITX1, NAT1, PNMA2, HS3ST1, GNA14, CYP1B1, ACAA1, SH2D3A, FKBP11, NPDC1, CTSK, EDN1, IER3IP1

Decreased expression (250):
STC2, CHI3L1, CHPT1, SOX11, SLC38A1, LEF1, SIRT3, NMU, TCTA, PUF60, OLFM4, ZMIZ1, BLTP2, APLP2, TSPAN5, PENK, GNAS, TMEM45A, SLC26A2, LOX, ZIC1, CYP4B1, ZBTB18, PBX3, NTRK2,
PPP2R5E, RNH1, PLBD1, IFT57, ATP1B3, SLC26A3, S100A8, GPM6B, ZNF395, SERPINI1, LDOC1, PFN2, PCCA, SCARB2, NBPF10, VTCN1, GANAB, DCLK1, NETO2, APMAP, CTSG, FZD6, ZFP36L2, PEG10, GRIA2,
POU4F1, NDRG3, GPD1L, ITPR1, STMN2, DNAJA3, RTN1, MARCHF6, ADGRA3, AZU1, CCNB2, MXI1, PDZRN3, HERC2, ELANE, PRTN3, RNF167, CA2, CHD7, UTP14A, SRGN, EIF5, TCF4, TSC22D1, PLPP3,
NDRG1, RTN4, ENG, DLK1, PRAME, PTPRE, GPAA1, WLS, CEP70, GPM6A, RAD23B, SLC25A36, PITX3, ENTPD4, EXPH5, ATP9A, SLC36A1, AHCYL1, BRD4, KIF1B, MAPK1, SLC7A1, BSG, PIK3CB, DYNLRB1,
ITGAM, HK2, DCP2, SEMA3C, GOLM1, LRRC17, TNKS, SIDT2, SVIL, ARB2A, LRRC8D, IL13RA2, PPIC, JCHAIN, SRPRA, SLC25A24, NOTCH2, TGFBI, CHST2, TXNIP, NIPSNAP2, CKAP4, GARS1, GYG1, CRABP2,
STAG2, SH3YL1, APBA2, SYNE3, PCP4, RTL8C, CSGALNACT1, DHRS11, PNRC1, GGH, RIMS3, APPBP2, EIF1B, MS4A3, KCNK3, AMOTL2, AGO3, ARNT2, WNT5A, MYB, PLAGL2, TMEM80, NDP, XPNPEP1, LGALS3,
RSBN1, UBE4A, RNF41, MTMR1, ANKRD10, DHRS7, SC5D, CYFIP1, DLX2, PLAGL1, ARHGEF4, TRIB3, BTBD3, KDM3A, IGFBP2, SCGB1A1, CRABP1, MB, CD200, CHIC2, KRT1, COL6A1, KIF5B, SLC25A14, TMEM165,
BTBD2, ZNF148, ATP11B, TLK2, ZNF43, WWC3, GUSB, LRRC47, H1-0, HIC2, PDP1, CFTR, YAP1, DEAF1, PAX6, SARAF, PRKCSH, SIK3, USP21, IFT122, PSD3, CBFA2T2, MMP2, EIF1AY, TMSB15A,
FMR1, VLDLR, ADARB1, HDAC4, CEACAM8, ZMYM3, ARG2, SUCO, MFSD12, CPNE1, PCBP2, SIAH2, CDS1, UBE4B, DLGAP4, MAGEA4, TRPS1, TGOLN2, FLOT2, VIPR1, ANPEP, HIRA, FOXJ3, CCNG2, PKP4,
PEX10, S100A6, AGAP1, CPSF1, CLCA2, SERTAD2, TERF2, HUWE1, DGS2, SHOX2, BEX3, VSNL1, SOCS2, NEFH, UBE3B, SH3BGRL, LEPR, PRKAR1A, APOB, AUTS2, CAPZB, CAMKK2, PDGFRA, ACAP2, NID2
